# Adar1 Overexpression Mda-Mb-231 Cells GSE132287 1

Organism: Homo sapiens
Source: Enrichr library RNAseq Automatic GEO Signatures Human
Set type: genes differentially expressed between conditions of a GEO RNA-seq study

Up-regulated or higher (250):
HPCAL1 ASB13 RP11-598P20.3 RAP2B IFT70B ADAMTS15 SHMT1 NMU DAZAP2 GAS2L1 LMNA JAG2 MIEF2 CCND1 PANK1 CCDC85C TSLIG3C IGFBP1 H4C1 MED30 MRE11 PITPNM3 JUN IDSP1 H2AC12
SCAP H3C13 ZDHHC24 CDCA7 CRACDL SEMA6B OSR2 NR4A1 PBX1 C6orf120 RUMY1 MIF HS6ST1 VWA1 CLDN2 H3C12 NICOL1 DUSP1 ZNF772 MAL2 DMBT1 GNA11 TRUB1 HSD17B8 H2AC21
TIGD5 SAC3D1 SLC37A4 DEPDC1 FOSB FBXO25 BRD3OS DMAC1 FOXJ1 IRX3 CNN2 RAB20 RP11-33B1.1 ALDH16A1 LRRC45 H3C15 TSHZ1 XPC LPCAT1 FASN PRR7 CREBZF SPTBN2 BDH1 FOXQ1
TPRN ESRP2 FAM13C MAD2L1 GGT5 ZNF177 MZF1 MDFI MAP2K6 H3C14 CCNA1 CEP131 SACK1H ARHGAP11A DUSP6 DTYMK RP11-452K12.6 C8orf82 ULK2 MMAB ANKRD18EP BPNT2 ALDH6A1 EID2 WNT9A
CPOX RASSF7 SLCO4A1 ATP2B2 CDCA7L DKK1 CENPA FLOT1 FAM50B CDKN1C ASF1B SLC25A10 NOXA1 INHBB EXOSC6 ARL6IP1 SCN5A HR HAGHL CENPM C4BPB TUBB3 MAP3K3 TM7SF2 CITED2
H2AC14 TMEM139 TMEM158 ID1 H3C10 SLC7A5 SLC2A1 VIPR1 CEP97 FAM8A1 ARPP19 KRT10 H2BC14 ZFYVE28 ITGB4 SLAIN1 IER5 BMP4 UBE2G1 SLC9A6 TCAF1 RIN1 SPDEF TUSC1 CEP44
SEMA3B CFAP97 WTIP SEMA5A BAG1 FPGT CFAP210 B4GALNT4 PITX1 ATOH8 CELF1 NAPRT POMK ADAMTS1 GINS1 PHLDA1 SNX12 SLC25A1P5 FOS DDIT4 VMA21 SLX4IP SREBF1 NUTM2E SAYSD1
DALRD3 IRX5 DYNLT4 INSIG1 SH3BP4 H2BC13 GPD1L TACSTD2 LMNB1 ADAR CELSR2 DIPK1B TEDC1 H2AC6 ANLN E2F2 LBH ARTN H2AC11 MYADM H2AC4 CDKN2C ARPIN S100A2 PKD1P1
RIMBP3 EEIG2 ATP8A1 RUMY2 EIF4EBP2 ABCB10 PLEC MAPKAPK2 PTPN1 AK8 NKX3-2 KLF4 E2F1 HMGN2 PPL EGR1 TMEM9 NOL3 TMEM165 DNPH1 THEM6 SOX4 CARD10 MRPS26 SPINT2
DUSP4 NEURL1B LLGL2 GAS2L3 TXNIP PRICKLE1 KLF2 SCRN2 CRIM1 HTRA1 ZFP36 GAS6 STK35 OBSL1 MXD3 G6PD SAPCD2 PIK3R2 DGCR5 LYPD6B NME3 PBK INCENP NUCKS1 MCM6

Down-regulated or lower (250):
JAK1, IL32, GFPT2, SLFN5, EHD1, CYLD, HKDC1, TFRC, NFKB1, MAP3K8, SVIL, GBP3, DOCK4, CH17-478G19.2, TNFAIP2, KDR, MMP1, CDC42EP2, SAA1, POU2F2, PLCL2, NFKBIA, ECE1, ZC3H12C, PARP14,
TNFRSF10B, TIFA, B3GNT7, BTN2A2, CXCL2, FRMD6, GPR68, ATP2B1, SDC4, CH507-9B2.1, COL27A1, IKBKE, ARHGAP42, BID, VEGFC, RASSF4, NDRG2, LPXN, LAPTM5, ZNF697, COL17A1, STEAP1, ICAM1, PLAUR, CD34,
ZMIZ2, TMCC3, IER3, PCDH1, NAMPT, RPS5, MAP4K4, COXFA4L3, EHF, MAP3K5, LRIG1, SERPINA1, ITGA5, LIPH, FMNL3, PIK3CD, ZC3H12A, IFNGR2, LIF, ADAM17, DUSP5, AMPD3, ASB2, STAT5A, MYH15,
CASP10, S100A3, SLC8B1, ICAM2, GBP4, SLC25A22, UNC13A, LCN2, CTSW, EBI3, CD83, COL7A1, ARHGAP31, ST3GAL4, ABTB2, TNFAIP3, IL6, PLAU, RHBDL2, ZNF841, CCL20, PDZK1IP1, GPR157, SERPINE1, GPRC5B,
WNT10A, CXCL10, SLC2A6, SLC43A3, CLDN1, RHBDF2, TLR2, TSPAN15, CTSS, NFKBIE, ETV7, TMEM171, EREG, NINJ1, CD74, EFNA1, TAP1, N4BP3, C3, CSF1, OPTN, UCN2, TNIP1, CD82, SAA2,
BIRC3, CNOT12, LTB, CXCL8, ADAMTS9, ATG7, GBP1, CXCL1, CFB, PPP4R4, IL7R, SQSTM1, SSTR2, CIITA, LAMB3, NAB1, CD274, NAV3, CSF3, TMEM132A, CORO7-PAM16, NFKBIB, FAS, TNFRSF9, RGPD6,
BMF, CFLAR, JUP, SEMA7A, MX1, TMPRSS2, GDF15, SLC43A2, DSE, DGAT2, PDE8A, HLA-F, ZNFX1, SOD2, SUSD6, NFKBIZ, RNF19A, SLC31A2, SEMA4B, ANKRD46, RELB, S1PR2, SPHK1, STAP2, NEDD4L,
IL27RA, MR1, TMEM265, MMP9, CCDC69, NOD2, TNFRSF1B, ABR, TGIF2-RAB5IF, ARHGAP24, RRAD, ICOSLG, PANX1, NFKB2, CXCL3, CD276, CASTOR1, ISM1, IL1R1, C1QTNF1, ERN1, TRAF1, DNER, TGFBR2, COL6A1,
NUAK2, AC145212.1, TRAF3, BDKRB2, TNFSF10, HDAC9, PI16, S100P, TNIP3, ADAM19, CYTH4, CDKN1A, TANK, RPS5P3, EVA1A, CX3CL1, STC1, HLA-B, CSF2, COL6A2, IFNGR1, SAMD9L, IRF1, IL1A, IRF2,
SPINT1, IRAK2, PPIF, MAP4K5, LAMC2, HBEGF, TNFSF15, BIRC2, EFHD2, VCAM1, PTGS2, PTX3, TNF, FBXO32, DRAM1, OAS3, BMAL2, ARRB1, ETS1, GALNT6, CXCL11, RNF19B, ARHGEF40, G0S2, ROBO4

Study: GSE132287
